Gene list: CB-05-UD24_10uM
Species: Homo sapiens
Database: Harmonizome dataset NIBR DRUG-seq U2OS MoA Box Gene Expression Profiles
Description: Dose=10uM, (3R)-3-amino-1-hydroxypyrrolidin-2-one, NMDA Glycine B Receptor Partial Agonists targeting GRIN1 (Novartis, 6603720)
Link: https://pubchem.ncbi.nlm.nih.gov/compound/6603720
Set type: drug perturbation
Association: gene-drug perturbation associations by differential expression of gene following drug perturbation
Measurement: gene expression by RNA-seq

Increased expression (26):
ARHGEF39, RPS21, HDAC5, TMEM258, NNMT, COX7C, RPL31, PHPT1, RPS3, RPL37A, RPS15A, UBA52, LSM7, FAU, APOBEC3B, MYL2, UQCRQ, C12orf57, RPL23, CDKN3, NDUFA11, NDUFB4, POLR2L, MVP, PSMB6,
RPL18A
